Organism: Homo sapiens
Source: Enrichr library LINCS L1000 Chem Pert
Set type: genes differentially expressed after treatment with a drug or compound
Resource: https://clue.io/

Up-regulated or higher (28):
ABHD4, AKR1B10, ALDH2, BLVRB, BST2, CXCL5, F13A1, FGG, FOLR1, GALNT1, HMGCS1, HMOX1, LCN2, ME1, PDZK1IP1, PIR, PSMB9, PTPN6, RARRES1, SLC15A2, SOD2, THAP11, TLE1, TMT1A, TNS1,
TRIM29, TSC22D3, YPEL5

Down-regulated or lower (44):
ALDH1A2 ANXA1 ARHGAP29 AXL CAV1 CAVIN1 CCN1 CCND1 CD24 CDC45 CILP CTNNAL1 CXCL14 DTL DUSP4 EGR3 EMP1 FAS FLRT2 FOSL1 IER3 ITGA6 KCTD12 LPAR1 NPTX2
NT5E PAK1 PEA15 PFKP POLE2 PRAME QPCT SCG5 SERPINB2 SERPINE2 SFRP1 SLC43A3 SPRY2 SUV39H1 THBS1 TIMP3 TNFRSF11B TSPAN7 TUBB6

Set: LJP005 BT20 24H-PD-0325901-0.37
